Screen: Cell-essential genes in HEY A8
Species: Homo sapiens
Database: BioGRID ORCS
Description: To identify gene hits at an FDR < 0.05, ORCS estimated FDRs for the CERES Avana dataset using customized gold-standard positive and negative sets of genes. The custom positive set included genes essential in at least 90% of cell lines in both the CERES Avana dataset (PMID:29083409) and the 10 lines included in Bertomeu et al. (PMID:29038160). The custom negative set included genes essential in zero cell lines from one of the two datasets and in <=10% of the other dataset.
Cells: HEY A8 (Ovarian Cancer Cell Line)
Setup: Timecourse, 21 Days
Phenotype: cell proliferation
Library: Avana (CRISPRn, knockout, Cas9)
Format: Pool, negative selection
Genes scored: 17670
Analysis: CERES
Hit criterion: Score.2 (FDR) < 0.05
Study: Meyers RM (2017), PMID 29083409

Hits (1999):
PSMB3, YARS1, PSMA1, PSMA6, EEF2, UTP4, SNRPD1, PSMA3, SARS1, CCT3, ATP6V1F, EIF2S1, RAN, GINS2, WDR43, UTP15, PSMD7, LSM2, POLR2L, PSMD14, POLR1C, SMU1, SF3A1, PPWD1, MAK16,
POLR3A, PAFAH1B1, RPL37, SNRNP200, KPNB1, MASTL, HEATR1, CDC123, CHAF1B, PSMB5, TRMT112, POLR2J, AIRIM, RUVBL1, TCP1, PRPF19, TBC1D3C, NUDT21, AARS1, RFC2, PSMA2, RFC3, SNRPF, DYNLRB1, SNRPB,
BUD31, PSMB6, CDK1, RPL18, RPS11, POLR3H, PHF5A, LUC7L3, PRPF8, MYC, ESPL1, BUB1B, RPS29, KIF11, ANKLE2, RPL12, BUD23, RPL23, WEE1, KARS1, BUB3, SS18L2, PSMA4, GGPS1, TRRAP,
CDK7, SF3B3, MIS18A, DONSON, SAE1, PWP2, MMS22L, NARS1, FARSB, VCP, DHX37, RPL11, RBM22, TUBB, DDB1, WDR82, SF3B4, CPSF4, CDC45, ALDOA, POLR2E, SF3A2, ATP6V1B2, RPL14, PDRG1,
EIF3A, TXNL4A, DDX49, RPS20, CCT4, RSL24D1, CDC16, MCM5, YRDC, CLNS1A, POLR2I, NEDD1, RRM2, ETF1, POLR1A, MTOR, PSMB4, PRC1, CIAO1, NELFB, XAB2, VPS25, SMC2, NOL10, RPS17,
XPO1, RNGTT, COPA, RPL27, ATP6V1A, GUK1, SBDS, AURKB, KIF18A, SF1, NCBP2, POLR2B, RPL10A, DBR1, PSMA5, ALG11, RPA1, SOD1, FBL, MCM7, POLR3B, RPL19, ATP6V0C, TRNT1, NIP7,
POLD3, PELP1, SPC24, CHEK1, COPG1, RPLP2, NEDD8, ARL2, RUVBL2, ISY1, HNRNPK, EIF3B, SRSF2, POP5, RPS6, LYRM4, NOL6, RPP21, TBC1D3H, DTL, CLTC, PCNA, DDX56, SNRPE, WDR18,
CENPN, COPB1, CDIPT, CDC27, INTS11, WDR75, PDCD2, POLE2, DNAJC17, RPL7, TBCB, TARS1, SCAP, MTREX, LTO1, RPL3, BRF2, EXOSC8, EIF3CL, FAU, NOP56, RPL4, TIMM10, SNRPD2, SEC61A1,
HAUS1, HSPA9, EIF3G, CCT2, CDCA8, MTBP, IMP4, TRAPPC3, RACK1, NUF2, SNRPA1, PUF60, DUT, DCTN5, RPS13, RRP12, ANAPC11, SNRNP25, DTYMK, RRM1, NOP58, OSGEP, PSMD4, CDC7, PFDN2,
DPAGT1, NCAPG, TAF6, NUP93, PPP2R1A, SNU13, CENPW, SDE2, LRR1, WDR55, CCND1, RPS16, SREBF1, GTPBP4, NACA, DDX55, XRN2, CARS1, ZMAT2, GINS1, RPS9, UTP20, RPL9, CIAO3, PSMA7,
SUPT6H, MRTO4, BYSL, RBM8A, PRELID1, RTCB, RABGGTB, WDR12, RBM14, ERH, CKAP5, NOL9, INTS9, PMPCA, DDX54, GTF2A2, LSM7, POLR3K, CDC23, CNOT3, METTL16, U2AF1, WDR7, ATP2A2, RCC1,
RNPC3, BIRC5, EIF4A1, LSM8, POLE, SNAPC5, CDK9, DHDDS, ZPR1, POLR2A, SYS1, GPN2, TSR1, RPL24, RPF2, CHERP, CWC22, POLR1B, ECT2, YJU2, DHX8, COPS6, EIF3I, CRNKL1, POLR2D,
ACTR1A, EIF5, BMS1, COPB2, NAA50, ELP5, XRCC6, PRMT1, TOP2A, EFTUD2, SEH1L, NOC4L, NOP2, RSL1D1, ANAPC4, ECD, UBL5, MED30, MCM2, RPS27A, TIMELESS, TAF1C, DYNC1I2, CTCF, PPP2CA,
TMA16, RPS15A, PDAP1, POLR2C, RPL8, WDR77, PRPF38A, FEN1, SRSF7, PDCD11, TTC27, PPP4C, ORC6, SPOUT1, DNAJC9, RPLP0, ATP6V1G1, AFG2B, SNAP23, ABCE1, LONP1, SFPQ, THAP1, PKMYT1, EIF1AD,
EMC7, PPP1R12A, SRSF3, TOMM22, NOC3L, CHMP6, WDR74, URB1, YKT6, TPX2, RPL17, ISCU, CDC5L, POP7, MED11, RPL18A, CCNA2, HAUS5, WBP11, TNPO3, UBA2, USP36, FCF1, RPA3, ELP6,
WDR3, NSF, CPSF1, ARIH1, PRMT5, NLE1, ARMC7, PSMB2, RPA2, ELP2, DHX15, EMC3, RPL32, ELP3, GSPT1, NCBP1, MFAP1, NMD3, PLK1, POLR3F, SF3B1, PSMD13, RAE1, INTS3, RIOK1,
RABGGTA, SLC39A7, ELOB, SF3B5, IARS2, TINF2, MARS1, NIFK, NHLRC2, MED8, TRIAP1, GPN1, UBE2I, NUP85, MCM6, QARS1, EIF4A3, PRIM1, PRPF31, MAD2L2, UBE2M, PELO, NUP43, RPAIN, IPO9,
RFC5, HARS1, NOP10, TUBGCP2, RRS1, CDC20, GINS4, CTPS1, DDX42, DYNC1H1, CTDP1, ATP6V0B, COPS4, PIK3C3, PRPF40A, SCD, UBE2N, ALG2, KRR1, SASS6, USP5, PFDN6, PSMD6, COPS3, PCBP1,
CHD4, RPL5, TBL3, NCAPG2, GAPDH, DARS1, ACTR6, XRCC2, RAD9A, PMPCB, FOXD4, COPS5, ATP1A1, RPL13, NAT10, CHAF1A, CENPK, GEMIN5, RPS3, RPS25, LSM3, PES1, PRPF6, ILF3, OIP5,
ZNF830, ZNHIT2, NUP133, BRIX1, SRSF11, SEC13, RPL31, UFD1, RAD51D, SRP54, CAPZB, TANGO6, IMP3, RANGAP1, ACSL3, RBBP6, SNW1, RPS19, SSRP1, GTF2B, CUL1, PHF12, CNIH4, NOB1, PSMG4,
ZBTB11, TUBG1, WARS1, HINFP, CPSF3, CSTF1, NOP16, SUPT5H, NAA15, NUP205, NFS1, MMS19, NCAPH2, RPAP1, RPS14, CCT5, PRELID3B, ANAPC2, MIS18BP1, JAZF1, PSMB7, RAD51, PRPF38B, PPAN, SNRPG,
RPL35, FNTB, COPZ1, CRCP, NCAPD3, EXOSC6, ARCN1, LETM1, RBM25, RBM28, PAK1IP1, RBM17, PSMC5, ACTL6A, DDX10, NPLOC4, ROMO1, COPS8, CIAO2B, EPRS1, HNRNPM, CHMP2A, VMA12, DPH3, SSU72,
PKM, MVK, POLR2G, RPL7A, TONSL, RMP64, ZMAT5, RPS8, SNRPC, RPS24, IARS1, CDC42, RPL38, SMC3, THOC7, SRRM1, GNL2, MDN1, METTL1, CSE1L, MCM4, DDX41, TICRR, DHX33, RPP14,
KIF23, URM1, RPS12, RPL27A, HNRNPC, CENPA, U2AF2, CFAP298, NAE1, VRK1, SNRNP40, RPP40, NVL, RPS28, TRAPPC1, INCENP, SNAPC1, ALG1, NUTF2, SYF2, NSMCE1, PCF11, PSMC3, POLR1E, EMC1,
DCTN6, HYOU1, SEM1, GTF2H4, EXOSC4, GARS1, RPE, CLP1, ESF1, WDHD1, PCID2, UQCRH, EIF2B1, PPP6C, PSMD3, TAMM41, CHMP4B, CYB5B, SNAPC3, NOP14, POTEG, INTS4, SRBD1, GPN3, HNRNPH1,
METAP2, TLN1, WNK1, RACGAP1, ZNF492, CHMP5, GINS3, PPA1, SENP6, TOP3A, BORA, DNM2, EXOSC5, TPI1, EIF3E, ILF2, TUBGCP5, SNUPN, VMA22, SLU7, PAM16, RNMT, MPHOSPH10, POLD1, MSTO1,
SRP14, SNRNP35, NDOR1, ZNHIT3, TCOF1, EIF2B3, CACTIN, KRAS, NRF1, GRWD1, CINP, GEMIN6, VARS1, INTS6, METTL14, ZNF207, SART3, WDR5, DPH6, CSNK2B, SMARCB1, GMPS, PMF1, UTP18, RPN1,
CPSF2, RNASEH2A, CDT1, IPO7, TRAPPC11, NRBP1, TTK, AK6, RBM48, UBTF, CHTF8, MOCS3, NUCLEOLIN, GRPEL1, ACTR2, LSM6, HNRNPU, PFDN1, HSPA14, RBBP5, PGS1, WDR24, INTS1, EXOSC10, SRSF1,
EIF2B2, ELP1, UBA3, COPE, MAD2L1, ELL, SF3B2, CCT8, POLR2F, PLK4, POLA2, CMTR1, VPS41, TXN, YARS2, RTF2, VHL, SPC25, RPS23, RBM19, CHCHD4, SNAPC2, TOE1, EIF3D, HNRNPL,
PTPMT1, RPTOR, DPH1, PSMD1, KANSL3, DAD1, FBXO5, PHB1, EBNA1BP2, KRABD5, MVD, SON, SYMPK, ALG14, YJU2B, SLC7A6OS, AURKA, PRPF3, ST20-MTHFS, H3C15, HEMK2, CFLAR, UTP25, MDM2, RMI1,
BAP1, TSPYL5, RBBP4, NSA2, MED6, PPIL4, TUBGCP4, PGD, TAF5, SUPT16H, MIOS, DOHH, HYPK, EFL1, DBF4, HDAC3, PPP1R10, SAP30BP, OR4F4, KRI1, SMG1, GNB1L, XRCC5, SNF8, PHB2,
TTI1, RRP1, INTS7, H2BC11, AFG3L2, ANAPC15, IPO13, DHPS, TRAPPC8, RPS18, TRAIP, NUS1, SAP18, CDC40, RPP25L, BANF1, RPL36, DCLRE1B, SRFBP1, CTU2, AHCTF1, EIF4E, TMED7, CENATAC, SBNO1,
CDAN1, VPS18, PPIE, ELMO2, XRCC3, EIF4B, TARDBP, TOMM40, MNAT1, TBCA, UPF2, SMN2, TBCD, POT1, UBR4, VPS28, POLR1H, RCL1, GMPPB, RPS15, SNRPD3, PRPF4, ENO1, DCTN2, ACTR8,
DDX51, MED22, ADAT2, EWSR1, PTK2, DDX23, GALP, INTS14, TERF2, RPL26, MED4, GPS1, SNRNP70, SNRNP27, HJURP, HSPE1, AAMP, HSCB, ANKRD20A2P, CIAPIN1, HSPA5, TRAPPC5, WDR1, TBCC, IMPDH2,
THOC5, MED1, CDC73, PSMD2, IK, LAMTOR2, DPH2, TTC4, NAA20, ATP6V1E1, PCBP2, RAC1, POP4, DDX18, DNAJC11, PWP1, RNASEH2C, GTF2E1, RFT1, MBTPS1, MRGBP, PPP1R8, PSMD11, NSMCE3, CHP1,
CFAP20, PFN1, CYCS, INTS5, SACM1L, RTTN, PSMC2, TUBA1C, CDC6, TEN1, NDC80, PREB, ALYREF, CCNB1, DMAP1, EIF5A, TOPBP1, CCAR1, URB2, CEP131, RPLP1, POLR2K, TAF7, PABPN1, NAPA,
ORC5, CENPT, ZNG1B, DDX21, RRN3, TIPIN, HSPD1, TICAM2, MED17, PABPC1, KTI12, DDX11, CDC37, RAD17, LCE1C, SPRTN, SUPV3L1, UBE2D3, FDXR, CEBPZ, VPS13D, TERF1, VMP1, NXF1, METAP1,
CEP43, RPL36AL, CFL1, MEPCE, RPS3A, THG1L, TIMM9, LAMTOR4, ANAPC1, POLR3C, GTF3C6, HMGCS1, FAM25G, CCT6A, SHQ1, SCFD1, SRP72, BRD4, DDOST, PYROXD1, KAT8, URI1, AGAP6, HAUS6, DDX47,
CSTF3, SF3A3, DIS3, UROD, UPF1, NOP9, POLR1F, RPAP2, NFYC, UBE2L3, TIMM44, ESS2, EIF3M, PSMG2, PLRG1, SKIC8, NOL12, SMNDC1, ZC3H18, NDC1, RRP15, NUDC, PPP1R11, WDR83, RPL23A,
RBBP8, AQR, ACTR10, PTBP1, RPF1, VPS33A, ZNF574, RRP7A, EIF4G2, FOSL1, PSMC6, UTP3, KRTAP5-7, FARSA, RAD21, PPARGC1B, SETDB1, H2BC13, GJA3, MCM3, U2SURP, CDK6, BOP1, POLR3E, SRP9,
VIRMA, IPO11, SRP68, ANAPC5, CCNK, CHORDC1, BCAR1, TSG101, SKP1, TRAPPC4, MARS2, TPR, CUL2, DDX27, MRPS21, ERCC2, SEC61G, PSMG1, LARS1, RRAGA, PSMG3, PSMD12, FIP1L1, NRDE2, TELO2,
NHP2, DDX24, RNPS1, RPL37A, TSEN54, KIN, RPS5, KRTAP4-2, CCNH, USP7, TOP1, SLC35B1, MAT2A, SRRT, EXOC4, EIF6, DSN1, IFITM2, ZNF236, TTF2, NAPG, DNAAF10, BANP, CNOT1, UBA52,
SNAPC4, LSM4, ZC3H8, SPDL1, EIF1, AQP7, NUBP2, SRF, EIF4G1, SDAD1, NDUFS5, DDX20, ABCF1, CHD1, RBMXL1, MAX, EXOSC2, FERMT2, WWTR1, EEF1A1, HSD17B12, PPA2, OR7A17, WDR48, TIMM17A,
GAK, DNAJA3, TTI2, RPL28, RPL17-C18orf32, STX5, INTS15, RGPD6, EP400, MCM3AP, GCN1, SPRING1, AFG2A, TXNL4B, KIF20A, PYM1, SMC6, RPL15, LSM10, PDCD6, ACACA, NELFCD, POP1, EXOSC1, NUP155,
HAUS4, TAF1A, TAF8, MRPL21, SGF29, SMG5, YEATS4, TAF2, DCTN3, ZNF253, LAMTOR3, PPP1R2, CHMP1A, ZNF468, PPP1R7, EMC6, MED18, HMGN2, SPDYE1, PTPN23, ATF4, RPS21, PTPA, SURF6, NXT1,
NUP160, ZBTB35, KRTAP10-9, ANKRD49, HSPE1-MOB4, C9orf78, HLA-C, PLA2G10, TFRC, PAK2, LSM5, MIS12, THOC3, STRIP1, DDX59, GFER, TUT1, HGS, ATP5F1D, CMPK1, TXNRD1, VEZT, TMEM258, STX18, RPN2,
NBAS, PMVK, C1D, POU5F1B, ZNHIT6, UBE2G2, SKA3, NELFA, ALG1L1P, INTS2, WDR46, SETD1A, RBM39, PNO1, NUP107, OSTC, YBX1, PSMC1, GTF2H1, RARS1, RIOK2, EEF1G, EMC4, TNNT2, TUBGCP3,
OR1E2, FNTA, CHMP3, SMG6, EIF3F, DR1, SF3B6, ADSL, FAM86B1, WDR70, POLR2H, ACTB, DENR, TARS2, WDR33, NDE1, DNAJC8, XPO5, EIF2B4, GNL3, NUP214, HAUS3, ACTR3, HAMP, CLSPN,
FMC1-LUC7L2, RPS2, TSEN2, RPL34, CTNNBL1, EXOSC9, RTF1, POLD2, CTR9, IFITM3, ZSCAN20, CPSF6, ORC1, NASP, EIF5B, KDM8, CHCHD1, USPL1, DHX16, UTP11, TIPARP, PPIL1, TRMT5, ZNF284, NPIPA1,
PSME1, EIF3H, ZFP90, PSMC4, ATP6V1C1, ZFP36L1, 729574, NUBP1, OTOP1, SEPSECS, CRIPTO, ATP5MF, PPY, TPT1, LRRC37A3, SSB, ARPC4, GBF1, PDE4DIP, GPI, PPAT, ANAPC13, METTL3, VPS16, NAA25,
TACC3, ATP6V1D, NOM1, UTP6, PPIL2, ANAPC10, BCLAF1, HOXD13, CHTOP, RPS7, MYBBP1A, GTF2F2, TIMM13, NOC2L, GEMIN7, KLC2, PAF1, DCTN4, UBAP1, USP8, GOLGA6L1, ELAC2, EGLN2, GGTLC2, NUP35,
TOMM20, FTSJ3, BRF1, SERBP1, RTRAF, SUGT1, SNIP1, H2BC14, GTF3C2, COG3, ICE2, SGO1, AP2M1, SMC4, USP39, CENPC, TEDC1, LTV1, ZNF559, CDK11A, ARF4, C19orf53, ZCCHC9, OLFML3, TAF1B,
KCMF1, RCOR1, ZNF407, HMGA1, GRB2, BUB1, COASY, ETFB, OR1D2, ZNG1C, TRMT61A, E2F3, HMGCR, PAXBP1, GOLGA6A, SUGP1, NBPF3, ELAVL1, EMC2, POC1B, SOD2, MED26, LSG1, ARHGEF7, ZBTB17,
PGAM1, DNTTIP2, OR11H1, RPP30, CYP2A13, ATP5F1B, RUMY2, ACLY, USP37, DSCR4, NOS1AP, AAAS, MYH9, YEATS2, GOSR2, ARPC3, GTF3A, MRPL53, RBAK-RBAKDN, PSMD8, NCAPH, NOLC1, MYO1H, OR5K2, INTS8,
CRKL, PPP2R3C, CDCA5, CADM4, LINC03124, ITGAV, RPRD1B, FBXW11, DCPS, DHFR, TAF1D, ZFP69B, RPL6, TLCD1, ATL2, RPP38, KCTD10, STRAP, TBCE, RINT1, CENPE, CHGA, AKIRIN2, MCMBP, NOP53,
AP2S1, RPAP3, GTF3C1, ATP6V0D1, POGZ, CAND1, EXOSC7, MRPL27, MLST8, TRPM7, GEMIN4, CEPT1, MTRNR2L1, PTMA, NFYB, DPH5, PI4KA, SDC1, RPL41, EPN3, GTF2E2, SPATA31A6, RHOA, CXXC1, DIMT1,
TSLIG3B, MRPL33, CNOT9, IYD, SRP19, MRPL55, EEF2KMT, RAD51C, SAMM50, H2AX, MYBL2, NOL8, ATP5F1E, GOLGA8K, AGAP5, TTC1, DOLK, PRKRIP1, NOTCH2NLA, DICER1, TFDP1, CENPP, IPO5, ZNF217, PTPN1,
NOL11, COX6C, CBX1, EXOC3, PHAX, CCDC144A, RPS19BP1, ARFRP1, SART1, TPRKB, RAB18, CMIP, ATP5F1A, WDR4, NBEAL1, WDR73, RPIA, ERCC3, PDPK1, CEP68, NUCB1, ISG20L2, ORC3, COX5A, NPM1,
OXSM, POLE3, UBE2T, PSD4, SARS2, UNC45A, PDCD5, SPTSSA, ZNF317, GTF2H2C, PPRC1, PNKP, RAF1, ZCRB1, KAT5, TFIP11, CSNK1A1, PPAN-P2RY11, C19orf25, CWC27, CNN2, CPNE7, UFM1, TBC1D20, TIMCC,
OR4M2, DHX29, ARPC2, SETD2, H2BC4, MRPL49, NAA35, RHEB, KLF7, USP17L5, RCC1L, ORC4, RFFL, SPDYE2, MRPL10, FDPS, PARS2, EEF1B2, PTCD3, CYC1, MRPL15, DNLZ, CD2BP2, PFDN4, MRE11,
COX7C, KCNC3, SMARCA5, CRLS1, RFC4, MRPS11, GABPB1, CCDC59, BRIP1, DPY19L2, OR7D4, YY1, ABT1, SKP2, COPS2, ADRM1, MRPL39, POLR3D, SLC9B1, MSL1, H2AC12, TUBA1B, OR2M3, DDX6, CDK2,
RPSA, HSF1, STRN, ZNF442, H2BC6, SPCS3, LAMTOR1, NUP62, YAE1, INS, SMARCE1, TKT, DHODH, LSP1, MRPL57, EXOC5, SPTLC1, PNN, PCYT1A, OR8D1, SINHCAF, SRRM2, YPEL5, ATR, COX17,
MRPL4, SDHC, VPS51, HAPSTR1, OR1J1, SDHAF2, CCDC86, AHCY, BDP1, CFD, EIF2B5, DNM1L, UBR5, CYS1, NDUFAB1, SUMO2, MRPL43, GPHRA, HUS1, DPPA3, CCNL1, EIF2S2, VPS37A, FSAF1, PARN,
DDX19B, SET, OR4F21, RBIS, DDX39B, SIN3A, USP1, USF2, NUDCD3, PAICS, MAU2, FZR1, TAF10, NCAPD2, SPCS2, PPP1CB, UMPS, TBC1D3B, ZFP1, USP17L12, TP53RK, MED10, CACNB3, UBC, ITGB7,
ZNF763, MRPS23, ZW10, SLX9, DERL1, BRAF, GSDMA, PSMB1, ATP6V0E1, KANSL2, POLG2, NUMBL, NUP88, NUDT4, SDHD, EARS2, PRDM10, AATF, GRAMD1A, SRRM4, CAP1, ARID2, TUBE1, UTP23, MORC2,
KLHL11, SEPHS2, TUBA3D, HIRA, FLII, EEFSEC, RNF14, UBE2C, SEC16A, MRPS27, NOPCHAP1, SUPT4H1, NUP153, PDS5B, UBA5, PPP1CC, GLMN, RFC1, PABPN1L, FXN, PITRM1, EXOC7, SLC7A5, DYNLL1, FANCI,
MRPL45, WDR36, CUL3, ZNF676, SPRR2G, PNPT1, COP1, WSCD2, SMC5, H2AC13, UBE2H, PSG8, BRD2, SCAF1, CCDC174, LIN9, STAT5A, SYNCRIP, TIMM29, OR2T4, COG2, ACOT12, SMAGP, NOL7, MED21,
TUBB3, INTS10, DDX46, GTF3C4, MED7, FNBP4, KNL1, COA7, ZNF335, CPOX, MRPL18, DDX19A, PPP4R2, CCDC78, AKIRIN1, MTRNR2L8, MED9, OR2T3, NSRP1, DYNLT1, ANKS6, FOXM1, BET1, SP1, TMED8,
DDX52, NSMCE2, RHOQ, ARMC6, OR51E1, AARS2, CWF19L2, SFSWAP, GLE1, HAUS8, WBP1L, RRP9, EXOSC3, NR2C2AP, LRRC37B, LSM11, LCN10, FGF10, FARS2, TMEM130, GTF2H3, JUN, SLC38A7, FAF2, VARS2,
THAP12, MRPS16, NUP98, EDC4, FRG2C, SRSF6, PRAMEF17, ZRANB2, CFDP1, TMSB10, ADAT3, POLR1G, MRPL35, TPP2, THOC1, CTU1, DHX35, KNTC1, TGS1, OGFOD1, ECT2L, GABPA, OR8K1, GOLGA6L10, NCKAP1,
NDUFB9, CEACAM6, CLDND1, PSMF1, RER1, TEX10, SLC25A26, ZNF382, ARGLU1, TIMM22, SPAG5, PRR5-ARHGAP8, RSRC2, RILPL2, THOC6, ATRIP, OR10C1, ZZZ3, NUP54, ZDHHC17, SLC7A1, ERVW-1, KCNJ4, CHMP7, RRAGC,
GPATCH1, PRKRA, RBX1, BBLN, MPHOSPH8, UBQLN4, BRD8, CCDC9, TMEM208, LMAN2, ERCC4, CENPH, RHPN1, TUBA1A, GOLGA6L6, FITM2, H2AC20, BARD1, SMARCA4, SSBP3, ARGFX, RANBP2, MTPAP, MRPL28, ARID3A,
DHX9, FRG2, CTC1, SARNP, PRORP, FANCG, ACVR1B, MPPED2, KRTAP9-4, MRPS35, SNRNP48, SLC4A5, MYADM, TEX2, ACTR1B, DRG1, ATMIN, GTF2A1, MFN2, CCDC106, RNF20, DHX36, MAD2L1BP, RBM42, TFAM,
BRCA1, USP10, CAD, DMRTA2, DHFR2, ELOA3BP, MRPS14, PPM1E, MOG, H2BC3, MRPL12, BTBD9, NLRP13, TADA3, CXCL14, GPR61, STIL, YWHAZ, ATIC, ZNF692, TMED2, SMUG1, NPHS1, SGPP1, FAM133B,
RPL30, TFB2M, SLC39A5, COX15, GET3, GMNN, MED29, DNAJC19, CTAGE9, TAF4, CWC25, CUL7, SEPTIN2, TIMM23, PROCA1, OR4N2, CHLSN, TSFM, ING3, RARRES2, IFT70A, ZBED2, RPS27, ZNF506, ZNF816-ZNF321P,
HARS2, THAP11, LCMT1, CLASRP, ARRB1, GNPNAT1, SNRPA, PC, KRT10, CRIPT, GTF3C5, ACIN1, GET1, JHY, TMEM64, CAPRIN2, CCDC43, LYZL4, CCDC144NL, BNIP1, ZNF273, BCL9, SNRPB2, SLC25A10, PDS5A,
SLC7A8, MAPRE1, RAB6A, ATP6V1H, RBM18, VPS39, OR4N4, SEC62, TRMT6, VCPIP1, TUBGCP6, ANKRD17, OVOL2, NUMA1, PISD, CEP152, CENPL, BUD13, CRK, DSCC1, NAF1, TWNK, IFT140, AASDHPPT, TBC1D28,
MST1, FANCA, LARS2, MED24, ZNF33B, BRCA2, COG4, AHCYL1, OR6F1, INTS13, FAM32A, HMGB1, PPIA, FPGS, RNF40, RNF4, MRPS12, MIPEP, ZNF169, VPS35, LIN54, SLC1A5, TCERG1, KCNA10, KPNA6,
ANKRD36, PRAMEF5, NDUFB4, GAR1, TRIM49C, STN1, CDK4, TEAD4, STXBP1, VKORC1L1, GOLGA8R, CRACD, CA5A, DLG1, MYCBP, PRP4K, NPAT, DAP3, PPHLN1, NKAPD1, EIF3J, DET1, MRPL16, MRPS6, SRPRA,
MOB4, DNMT1, PTCD1, MATK, SSBP1, SPRR2F, TMEM170B, ELOC, CCDC137, TSEN34, LIN37, BTF3L4, ANKRD11, ZNF133, WDR59, MRPS22, TGFB1I1, GOLGA8N, DIDO1, COL7A1, CR1L, TMEM82, TMEM69, SRCAP
